Otx2 (DataSet_11_098)
Mus musculus, KnockTF

Method: differential expression after knockdown or knockout of a transcription factor or cofactor; direction is not given

Most changed genes, in the source's order (200):
Or8k41, Sst, Prdm16, Bcan, En2, Lhx8, Hmx3, Spp1, Tal2, Rspo1, Gbx2, Arhgap22, Cartpt, 5830417I10Rik, Otx2, Gm4890, Npy, Foxc2, Olig1, Sephs2, Pdia4, Or6n2, Masp2, Cyp2d12, Nxph2,
Vax2, Dgkg, Aldh1l1, Nup62cl, Gbx1, Zfp937, Elfn1, Gpr12, Ptf1a, Psg23, Ndrg1, Rpp25, Ntsr1, Rsl24d1, Kcna1, Sdf2l1, Dbx1, Adra2c, Pdlim3, Kctd8, Gnrh1, Cnpy1, Mrgprf, Fnd3c2, Akr1d1,
Ankk1, Psmb2, Ptprg, Mmp9, Or5w20, Afp, Lmx1b, Pdcl2, Ugt2b37, 4930483J18Rik, Cytl1, Glra2, Hmx2, Metap1d, Fndc3c1, Ppifos, Crx, Lsm12, Itgal, Megf11, Sim2, Akap4, Gpat2, Adamts5, Serpinb9f,
Pacsin1, Zranb3, Cntn6, Mrgpra2b, Or2h1b, Nkx2-9, Dcn, 1110006O24Rik, Gsta4, Tekt2, Ranbp3l, Svs3a, Or5aq7, Syn2, Ugt2b5, Or9g20, Cpne4, Lox, Lhx6, Cpn2, Creg2, Gm6994, Lhfpl3, Pglyrp1, Dhrs2,
Gm8267, Defb20, Or11g25, Klk1b7-ps, Ccr10, Ovch2, Stac2, Or5d38, Stra6, Sack1b, Sult3a1, Lin7c, LOC100043315, Rhox2a, Skint11, Thy1, Tdh, Ptgds, Tomm20l, Akr1b8, Or4c10, Ssxb3, Mup9, Ocel1, Kcnj4,
Cabp1, Mmel1, Or10a2, Slc10a4, Zim1, AI839979, Tmem95, Vtn, Cldn11, Serpinb1a, Tesc, Sec14l4, Tekt3, Lelp1, Lypd6b, Pcyox1l, Or8c15, Sim1, Ahsg, Tiam2, Utf1, Clu, Epm2a, Gprc6a, Rell2,
Cplx1, Tssk5, Lars2, Or10al4, Apol9a, Fam3b, 4933416I08Rik, Tmprss3, Fbp1, Wbscr25, A730082K24Rik, Gzmg, Lrfn2, Rbm45, Gje1, Hyal6, Tnfrsf14, Kcnc4, Col6a1, AI854703, Ogn, Neurod2, Defb8, Tll2, Hoxa9,
Cdcp2, Or9a4, Tmem217, Tob1, Crym, Dok5, Kit, Or6c215, Nxph1, Gpr26, Plxna4, Cacng3, Or10g9b, Msx3, Ccnb1ip1, Ms4a8a, Slco1c1, 6430550D23Rik, Vmn1r54, Guca2b, Scgb1c1, Gata5, Lum, Gpr135, Cyp2c65
